# CRCGN011_HEPG2_24H:A04

Organism: Homo sapiens
Source: Harmonizome dataset Carcinogenome Chemical Perturbation Carcinogenicity Signatures
Set type: small molecule perturbation
Association: gene-small molecule perturbation associations by differential expression of gene following small molecule perturbation
Measurement: gene expression by L1000 assay

DMSO perturbation at 24 h in HEPG2 (Carcinogenome)

Increased expression (43):
- BACE2 (beta-secretase 2)
- ABCC5 (ATP binding cassette subfamily C member 5)
- E2F2 (E2F transcription factor 2)
- PTGS2 (prostaglandin-endoperoxide synthase 2)
- CIAO3 (cytosolic iron-sulfur assembly component 3)
- SRC (SRC proto-oncogene, non-receptor tyrosine kinase)
- CSK (C-terminal Src kinase)
- BTK (Bruton tyrosine kinase)
- EVL (Enah/Vasp-like)
- SSBP2 (single stranded DNA binding protein 2)
- GSTZ1 (glutathione S-transferase zeta 1)
- IGFBP3 (insulin like growth factor binding protein 3)
- NOL3 (nucleolar protein 3)
- COL11A1 (collagen type XI alpha 1 chain)
- TESK1 (testis associated actin remodelling kinase 1)
- FCHO1 (FCH and mu domain containing endocytic adaptor 1)
- SATB1 (SATB homeobox 1)
- FASTKD5 (FASTK mitochondrial RNA regulator 5)
- DDX10 (DEAD-box helicase 10)
- CDC45 (cell division cycle 45)
- ZNF318 (zinc finger protein 318)
- HLA-DRA (major histocompatibility complex, class II, DR alpha)
- TIMM17B (translocase of inner mitochondrial membrane 17B)
- GPER1 (G protein-coupled estrogen receptor 1)
- PLEKHJ1 (pleckstrin homology domain containing J1)
- MAPKAPK5 (MAPK activated protein kinase 5)
- HMOX1 (heme oxygenase 1)
- CGRRF1 (cell growth regulator with ring finger domain 1)
- PRKCH (protein kinase C eta)
- NFATC4 (nuclear factor of activated T cells 4)
- CCL2 (C-C motif chemokine ligand 2)
- RPL39L (ribosomal protein L39 like)
- CCP110 (centriolar coiled-coil protein 110)
- CTSL (cathepsin L)
- PLS1 (plastin 1)
- HMGA2 (high mobility group AT-hook 2)
- SNX7 (sorting nexin 7)
- BAD (BCL2 associated agonist of cell death)
- IKBKE (inhibitor of nuclear factor kappa B kinase subunit epsilon)
- STXBP1 (syntaxin binding protein 1)
- POLG2 (DNA polymerase gamma 2, accessory subunit)
- CTSK (cathepsin K)
- CLPX (caseinolytic mitochondrial matrix peptidase chaperone subunit X)

Decreased expression (49):
- IARS2 (isoleucyl-tRNA synthetase 2, mitochondrial)
- TNFRSF21 (TNF receptor superfamily member 21)
- RPS5 (ribosomal protein S5)
- CAB39 (calcium binding protein 39)
- NGRN (neugrin, neurite outgrowth associated)
- CD58 (CD58 molecule)
- MAPK13 (mitogen-activated protein kinase 13)
- PCNA (proliferating cell nuclear antigen)
- NT5DC2 (5'-nucleotidase domain containing 2)
- CIRBP (cold inducible RNA binding protein)
- FOS (Fos proto-oncogene, AP-1 transcription factor subunit)
- GNAS (GNAS complex locus)
- DDIT4 (DNA damage inducible transcript 4)
- GRWD1 (glutamate rich WD repeat containing 1)
- HEATR1 (HEAT repeat containing 1)
- REEP5 (receptor accessory protein 5)
- TRAPPC6A (trafficking protein particle complex subunit 6A)
- CTSD (cathepsin D)
- VDAC1 (voltage dependent anion channel 1)
- HIF1A (hypoxia inducible factor 1 subunit alpha)
- CAPN1 (calpain 1)
- MAP1S (microtubule associated protein 1S)
- ZKSCAN4 (zinc finger with KRAB and SCAN domains 4)
- NPDC1 (neural proliferation, differentiation and control 1)
- TCEAL4 (transcription elongation factor A like 4)
- PACSIN1 (protein kinase C and casein kinase substrate in neurons 1)
- AZGP1 (alpha-2-glycoprotein 1, zinc-binding)
- LHX6 (LIM homeobox 6)
- LOC124907782 (dual specificity protein phosphatase 22)
- IL1B (interleukin 1 beta)
- RAB21 (RAB21, member RAS oncogene family)
- AK5 (adenylate kinase 5)
- ESRP2 (epithelial splicing regulatory protein 2)
- DSN1 (DSN1 component of MIS12 kinetochore complex)
- PTPRK (protein tyrosine phosphatase receptor type K)
- RPS8 (ribosomal protein S8)
- YAP1 (Yes1 associated transcriptional regulator)
- CALHM2 (calcium homeostasis modulator family member 2)
- VPS28 (VPS28 subunit of ESCRT-I)
- CEBPD (CCAAT enhancer binding protein delta)
- TEX10 (testis expressed 10)
- BCS1L (BCS1 ubiquinol-cytochrome c reductase complex chaperone)
- HPRT1 (hypoxanthine phosphoribosyltransferase 1)
- MOGAT1 (monoacylglycerol O-acyltransferase 1)
- WASHC4 (WASH complex subunit 4)
- TRHDE (thyrotropin releasing hormone degrading enzyme)
- NPR1 (natriuretic peptide receptor 1)
- TMSB10 (thymosin beta 10)
- ENG (endoglin)
